# BRD-K94012289_OSI-027_HEPG2_24_h_0.12_um

Organism: Homo sapiens
Source: Harmonizome dataset LINCS L1000 CMAP Signatures of Differentially Expressed Genes for Small Molecules
Set type: small molecule perturbation
Association: gene-small molecule associations by differential expression of gene following small molecule perturbation
Measurement: gene expression by L1000 assay

Increased expression (60):
ADAMTS1 ADGRE5 BCL2A1 BID CA12 CAMK2N1 CDC42EP3 CDH11 CDKN1C COL1A1 COL6A3 CST1 CTBP2 CX3CR1 DAB2 DEGS1 DKK1 DST DUSP6 EGR1 EGR3 EHF FABP4 FGFR1 FZD7
G0S2 GATA3 GULP1 HOXB6 ICAM1 ITGA6 ITGB5 KLF4 LPAR1 LXN MAFF MARCKS MLPH NKG7 NPC1 PDGFRA PLAU PPBP PTPN6 RGS4 SCGB2A2 SMAD3 SPINT1 SPOCK1 SRGN
STC1 STOM TFF1 TGFBR2 TUBA1A VCAN VCL VIM ZBTB38 ZMYM2

Decreased expression (45):
- 1060P11.3
- ABCC5 (ATP binding cassette subfamily C member 5)
- AGT (angiotensinogen)
- AKR1B10 (aldo-keto reductase family 1 member B10)
- APLP2 (amyloid beta precursor like protein 2)
- BACE2 (beta-secretase 2)
- BST2 (bone marrow stromal cell antigen 2)
- CADM1 (cell adhesion molecule 1)
- CCN3 (cellular communication network factor 3)
- CCNA2 (cyclin A2)
- CCND2 (cyclin D2)
- CDKN2C (cyclin dependent kinase inhibitor 2C)
- CEBPA (CCAAT enhancer binding protein alpha)
- CFI (complement factor I)
- CLU (clusterin)
- CSTA (cystatin A)
- DDIT4 (DNA damage inducible transcript 4)
- DHRS2 (dehydrogenase/reductase 2)
- EIF5 (eukaryotic translation initiation factor 5)
- EPHX1 (epoxide hydrolase 1)
- GPM6B (glycoprotein M6B)
- GSTA1 (glutathione S-transferase alpha 1)
- HMGCS1 (3-hydroxy-3-methylglutaryl-CoA synthase 1)
- HMOX1 (heme oxygenase 1)
- ID1 (inhibitor of DNA binding 1)
- IDI1 (isopentenyl-diphosphate delta isomerase 1)
- IGHM (immunoglobulin heavy constant mu)
- IGKC (immunoglobulin kappa constant)
- IGKV1-5 (immunoglobulin kappa variable 1-5)
- IL13RA2 (interleukin 13 receptor subunit alpha 2)
- LTF (lactotransferrin)
- MYLK (myosin light chain kinase)
- NPC2 (NPC intracellular cholesterol transporter 2)
- PHGDH (phosphoglycerate dehydrogenase)
- RFC5 (replication factor C subunit 5)
- RGS1 (regulator of G protein signaling 1)
- S100A2 (S100 calcium binding protein A2)
- S100A7 (S100 calcium binding protein A7)
- SLC16A1 (solute carrier family 16 member 1)
- SLC4A4 (solute carrier family 4 member 4)
- SMAD1 (SMAD family member 1)
- SORL1 (sortilin related receptor 1)
- TMT1A (thiol methyltransferase 1A)
- TSPAN13 (tetraspanin 13)
- UCP2 (uncoupling protein 2)
